Organism: Homo sapiens
Source: DSigDB
Evidence: expression signature from Connectivity Map microarrays

Down in HL60 cells (5):
NF2, PTGER3, SSX1, TERT, TFAP2A

Up in HL60 cells (52):
ABCA1, ANXA1, ARHGEF40, ARL4C, AXL, CCL20, CCNG2, CD38, CD86, CHN2, CREM, CTSB, DNAH17, DOCK4, DUSP4, ENTPD1, EPB41L3, FAM13A, FTH1, FTH1P5, H2AC6, HP, HPR, HPSE, IL1RN,
KYNU, MAFB, MEF2C, MX2, MYO5C, NR4A3, NT5E, OLR1, PECAM1, PHLDA1, PILRA, PLA2G7, PLPP1, PLSCR1, PPP1R16B, RASAL1, SAT1, SDC2, SH3TC1, SIPA1L1, SMOX, THBS1, TIMP1, TLR4, TNFSF10,
TREM1, VCAN

Up in MCF7 cells (2):
GINS4 ZNF652

Down in PC3 cells (3):
- SERPINE1 (serpin family E member 1)
- CCN2 (cellular communication network factor 2)
- APP (amyloid beta precursor protein)

Up in PC3 cells (26):
- AKAP12 (A-kinase anchoring protein 12)
- AQP3 (aquaporin 3 (Gill blood group))
- BCL2A1 (BCL2 related protein A1)
- CD55 (CD55 molecule (Cromer blood group))
- CEMIP (cell migration inducing hyaluronidase 1)
- CSGALNACT1 (chondroitin sulfate N-acetylgalactosaminyltransferase 1)
- CTH (cystathionine gamma-lyase)
- DUSP1 (dual specificity phosphatase 1)
- EPAS1 (endothelial PAS domain protein 1)
- GPRC5A (G protein-coupled receptor class C group 5 member A)
- IL11 (interleukin 11)
- IL33R (interleukin 33 receptor)
- ISG20 (interferon stimulated exonuclease gene 20)
- ITPR1 (inositol 1,4,5-trisphosphate receptor type 1)
- PITPNC1 (phosphatidylinositol transfer protein cytoplasmic 1)
- PTGES (prostaglandin E synthase)
- PTHLH (parathyroid hormone like hormone)
- RAD23B (RAD23 nucleotide excision repair protein B)
- RCC1 (regulator of chromosome condensation 1)
- S100P (S100 calcium binding protein P)
- SERPINB5 (serpin family B member 5)
- SERPIND1 (serpin family D member 1)
- SMOX (spermine oxidase)
- STC1 (stanniocalcin 1)
- TFF1 (trefoil factor 1)
- TM4SF1 (transmembrane 4 L six family member 1)

Compound: isoetarine
